# CPC001 HA1E 6H-syrosingopine-10.0

Organism: Homo sapiens
Source: Enrichr library LINCS L1000 Chem Pert
Set type: genes differentially expressed after treatment with a drug or compound
Resource: https://clue.io/

Up-regulated or higher (90):
ADGRE5, ADH5, AGL, AK2, ALDH3A2, ALOX5AP, AMZ2, AP2B1, AP3S2, APEH, APOA1, ARL4C, ARL4D, ARTN, ASAP3, ASPH, ATP13A1, ATP2B1, ATP6V0C, ATXN10, BAZ2A, BCKDK, BFSP1, BMAL1, BTD,
C6orf62, CARMIL1, CASC3, CCL17, CCR3, CD33, CDC5L, CHKB, CHRNG, CNOT6, CRIPT, CRISP1, CRYGC, CYLC1, CYP2E1, DDR2, DGAT1, DHRS12, DICER1, EAF2, EPHA3, EPRS1, ETAA1, FKBP1A, FLJ42627,
GAR1, GLRX, GPALPP1, GPX1, GRN, GUCY1B1, H1-6, HSD17B11, IFNGR1, IGFBP1, IGFBP2, IL17RC, IL27RA, KCND3, KDSR, LAG3, LEPR, LILRA6, MRPL33, NEU2, NOX1, NPAS2, NR3C1, NR3C2, NRTN,
PTK2B, RAP1GAP, RNH1, TADA3, TAS2R4, TEAD3, UGT8, VIPAS39, ZNF148, ZNF821, ZNF83, ZWILCH, ZWINT, ZXDB, ZXDC

Down-regulated or lower (70):
- AGPAT5 (1-acylglycerol-3-phosphate O-acyltransferase 5)
- GSK3A (glycogen synthase kinase 3 alpha)
- ICAM3 (intercellular adhesion molecule 3)
- PTPN14 (protein tyrosine phosphatase non-receptor type 14)
- FBLN1 (fibulin 1)
- ALDOA (aldolase, fructose-bisphosphate A)
- KRT31 (keratin 31)
- HAVCR1 (hepatitis A virus cellular receptor 1)
- PATJ (PATJ crumbs cell polarity complex component)
- NUP214 (nucleoporin 214)
- DTNA (dystrobrevin alpha)
- TAFAZZIN (tafazzin, phospholipid-lysophospholipid transacylase)
- ANXA2P2 (annexin A2 pseudogene 2)
- FGF18 (fibroblast growth factor 18)
- CASKIN2 (CASK interacting protein 2)
- WSB1 (WD repeat and SOCS box containing 1)
- CDC16 (cell division cycle 16)
- FN1 (fibronectin 1)
- ARHGAP35 (Rho GTPase activating protein 35)
- MAPKAPK2 (MAPK activated protein kinase 2)
- ANXA2P1 (annexin A2 pseudogene 1)
- KCNF1 (potassium voltage-gated channel modifier subfamily F member 1)
- WSB2 (WD repeat and SOCS box containing 2)
- ITGB5 (integrin subunit beta 5)
- TEK (TEK receptor tyrosine kinase)
- LHCGR (luteinizing hormone/choriogonadotropin receptor)
- BPESC1 (blepharophimosis, epicanthus inversus and ptosis candidate 1)
- ALOX12 (arachidonate 12-lipoxygenase, 12S type)
- IPPK (inositol-pentakisphosphate 2-kinase)
- INPP1 (inositol polyphosphate-1-phosphatase)
- EPB41L2 (erythrocyte membrane protein band 4.1 like 2)
- EIF4ENIF1 (eukaryotic translation initiation factor 4E nuclear import factor 1)
- ITGA4 (integrin subunit alpha 4)
- AVPR1A (arginine vasopressin receptor 1A)
- KLHL27 (kelch like family member 27)
- PKLR (pyruvate kinase L/R)
- EGLN1 (egl-9 family hypoxia inducible factor 1)
- TBX10 (T-box transcription factor 10)
- CEP97 (centrosomal protein 97)
- ITIH4 (inter-alpha-trypsin inhibitor heavy chain 4)
- NUS1P3 (NUS1 pseudogene 3)
- MPP3 (MAGUK p55 scaffold protein 3)
- CDH4 (cadherin 4)
- PNP (purine nucleoside phosphorylase)
- TUBB6 (tubulin beta 6 class V)
- DUSP3 (dual specificity phosphatase 3)
- RGS2 (regulator of G protein signaling 2)
- APOE (apolipoprotein E)
- PTPRF (protein tyrosine phosphatase receptor type F)
- SERPINA6 (serpin family A member 6)
- PRKCI (protein kinase C iota)
- PLA2G2E (phospholipase A2 group IIE)
- CACNA1I (calcium voltage-gated channel subunit alpha1 I)
- ARHGAP33 (Rho GTPase activating protein 33)
- MCF2L (MCF.2 cell line derived transforming sequence like)
- EN1 (engrailed homeobox 1)
- HUS1 (HUS1 checkpoint clamp component)
- BABAM2 (BRISC and BRCA1 A complex member 2)
- TRIB1 (tribbles pseudokinase 1)
- ADAM22 (ADAM metallopeptidase domain 22)
- L1CAM (L1 cell adhesion molecule)
- CEP135 (centrosomal protein 135)
- WNT7A (Wnt family member 7A)
- CNPY3 (canopy FGF signaling regulator 3)
- CEP104 (centrosomal protein 104)
- HMBS (hydroxymethylbilane synthase)
- RECK (reversion inducing cysteine rich protein with kazal motifs)
- CLEC1B (C-type lectin domain family 1 member B)
- ASGR1 (asialoglycoprotein receptor 1)
- BTN2A2 (butyrophilin subfamily 2 member A2)
